Set: Carbon Tetrachloride-400 mg/kg in Corn Oil-Rat-Liver-1d
Species: Rattus norvegicus
Database: Enrichr library DrugMatrix
Set type: genes differentially expressed in rat or human cells and tissues after a compound
Resource: https://ntp.niehs.nih.gov/drugmatrix/

Up-regulated or higher (300):
C1qbp, Mrfap1, Timm13, Stbd1, Tmem248, Ube2l6, Stt3b, Psme1, Gadd45a, Hnrnpm, Cd14, Lypla2, Kdelr2, Copb2, Rps17, Bkgd, Nedd4, Tln2, Ssr1, Mrps7, Cxhxorf38, Hspa5, Crem, Apoe, Uso1,
Irak1, Mrpl41, Col4a1, Rraga, Tbca, Grk5, Vdac2, Rpl12, Orm1, Trnt1, Dnajb9, Erp29, Dapk1, Eef1b2, Fahd2a, Rps20, Nptxr, Eif2s2, Ldha, Atp5mc1, Lman1, Srm, Smim14, Dab2ip, Atf3,
Aif1, Ywhah, Shmt2, Grpel1, Fkbp11, Tmed10, Nupr1, Dpagt1, Itpa, Itih3, Snx3, Rsad2, Ufsp2, Mafb, Yipf5, Map2k1, Adora3, LOC100125365, Tmed2, Mrps35, Cyp2c22, Insig2, Hmga2, Rad23b, Rrbp1,
Pttg1ip, Ssr3, Asic3, Ptpn21, Apoa1, Mbl1, Babam2, Rpl32, Slc22a18, Ap2m1, Irf7, Ibsp, Exosc4, Cth, Mogs, Psmb10, Serp1, Hspa13, Hp, Serpina10, Nipsnap1, Dnpep, Ndufb11, Cisd1, Arf4,
LOC690768, Sod1, Sdcbp, Inhbe, Hbs1l, Atp5pb, Tacr1, Cstb, Tmub1, Atp6ap2, Eef2, Lgals3, Rarres2, Pdia3, LOC257650, Rpl6, Tcp1, Copa, Psmc1, Cnppd1, P4hb, Ninj1, Lcn2, Tprg1l, Xylb,
Vrk3, Rps3a, Srp68, Sec11a, Cdv3l1, Vmp1, Gbe1, Bcap31, Arfgap3, Vim, Copz1, Tyrobp, Rps6, Fam98a, Mrps23, Rps11, Creld2, Cuta, Stx5, Rab6a, Pgap6, Gspt1, Pon1, Gnpnat1, Oas1k,
Akr7a3, RT1-Da, Pole4, Sec11c, Sult1e1, Ddx50, Psma5, Copg1, Tat, Nme2, Txn1, Ipo4, Comt, Cept1, Armcx3, Hikeshi, Psmb9, Eif2s1, Ccl6, Ssr2, Plpp5, Herpud1, Mark1, Rnf10, Spcs3,
Rsl1d1, Ghdc, Akr1a1, Pgam1, Fbp1, Papolb, Reep6, Cks1b, Tagln2, Manf, Maml3, Stk3, Mrps33, Gtpbp2, Vdac3, Pfdn5, Sdf2l1, Ddx6, Capn15, Ugdh, Bud31, Khk, Slc25a33, Isyna1, Erlin1,
Rps10, Dnajc3, Rps15, Sparcl1, Akr1d1, Cavin3, Cideb, Cmpk1, Perp, Psma6, Timm23, Hprt1, Pgk1, Atp1b1, Atp5po, Lyz2, C18h18orf32, Cdo1, Hsd17b6, Pck1, Tram1, Plac8, Mgst1, Tmed9, Mtarc2,
G6pc1, Slc3a2, Rpsa, Mrpl17, Ube2b, Fth1, Acadl, Ctsl, Casp4, Rps8, Pfdn1, Glod5, Fam111a, Cxcl9, Cyp2c6, Cd74, Tmem50a, Depp1, Nlgn2, Mgmt, Tmem205, Fbxw5, Eif3g, Sec22b, Bzw1,
LOC120101643, Sec23b, Gpnmb, Rpl10a, Cope, Mpnd, Rack1, Swi5, Ldhal1, Bet1, Coa5, Rexo2, Rpl23, Psme2, Usp18, Marchf6, Rps19, Ccdc47, Ppa1, Hspe1, Urah, Selenop, Ndufa5, Rnf181, Psmb3,
Rab5if, Cisd3, RGD1561181, Magt1, Derl1, Nomo1, Serf2, Tmed7, Gars1, Selenof, Cdc50a, Rapgef4, Flna, Chmp5, Adi1, Dph3, Npm1, Use1, Urod, Hspa8, Emc3, S100a4, Gmppa, Psmb7, Pcbp1

Down-regulated or lower (300):
A2m, Aadac, Aadat, Abcc6, Abi1, Acaa1b, Acaa2, Acadm, Acads, Acat1, Acly, Acox1, Acox2, Acsl1, Acsl3, Acss2, Acta2, Acy1, Adh1c, Adtrp, Agt, Agxt2, Ahcy, Akr1c14, Alad,
Alb, Aldh3a2, Aldh6a1, Amacr, Amfr, Ang, Aox1, Apcs, Apoc1, As3mt, Asgr1, Asgr2, Atp5f1a, Atp5f1c, Atp5mc2, Atp5mf, Atp6v0b, Avpr1a, Azgp1, Baat, Bckdhb, Bpnt1, Bsg, C13h1orf115, C3,
C4bpa, C4bpb, C9, Ca3, Canx, Carhsp1, Cbs, Cd302, Cebpa, Cela1, Ces1c, Ces1e, CES5, Cfi, Chpt1, Cmbl, Col18a1, Cops9, Copz2, Cox7b, Cp, Cpb2, Cpt1a, Creg1, Crym,
Csad, Cxcl12, Cyp1a2, Cyp2c11, Cyp2e1, Cyp3a18, Cyp3a23-3a1, Cyp4f6, Cyp51, Cyp7a1, Dars1, Dcxr, Ddc, Decr1, Dgat2, Dhtkd1, Dio1, Uox, Dpp4, Dpyd, Ebp, Echdc1, Echdc2, Echs1, Eci3,
Ehhadh, Ei24, Enpp2, Enpp3, Ephx1, Ephx2, Esd, Etfb, F10, Fabp1, Fabp7, Fads1, Fam162a, Fasn, Fbxo9, Fcgrt, Fcna, Fetub, Fgb, Fmo1, Fmo3, Fmo5, Ftcd, Furin, Gamt,
Gc, Gck, Gclc, Gclm, Gjb1, Gk, Glul, Glyatl2, Grhpr, Gsta2, Gstm1, Gsta3, Gstt3, Gusb, Hacd2, Hacl1, Hadh, Hand1, Hibadh, Hmgcr, Hmgcs1, Hpn, Hrg, Hsd17b10, Hsd17b12, Hsd17b2,
HSD3B, Hsd3b7, Id3, Idi1, Ier2, Igfbp3, Insyn1, Isca2, Itih4, Ivd, Klkb1, Lamp2, Lcat, Lhpp, Lipc, LOC498277, LOC679725, LOC685548, Lrp1, Macrod1, Mal2, Maob, Map2k5, Masp2, Mcee,
Mgat4b, Micos10, Mif, Mlycd, Mpc1, Mpst, Mrps12, Msmo1, Msrb1, Mtarc1, Mvd, Mvk, Ndfip1, Ndufa3, Ndufs2, Ndufv2, Npc2, Nr1h3, Nr1h4, Nr1i2, Nrbp2, Nrep, Nsdhl, Nt5e, Nudt4,
Osgin1, Otc, Pabir1, Pah, Pdia5, Pebp1, Pecr, Peli1, Pemt, Phb2, Pigr, Pkdcc, Plaat3, Plbd2, Plekhb1, Plg, Plpp3, Pmvk, Pon2, Popdc2, Ppp1r3c, Ppp4r3a, Prkd3, Proc, Prodh2,
Prph, Psmb4, Pts, Puf60, Pxmp2, Rbp1, Rdh11, Rdh16, Retsat, RGD1564906, RGD1565889, Rida, Rnase4, Rnls, Rpl10, Rpl29, Sar1b, Sc5d, Scarb1, Sdc2, Sephs2, Serpina11, Serpina3c, Serpina3m, Serpina3n,
Serpind1, Sert1, Slc10a1, Slc25a20, Slc25a30, Slc27a2, Slc38a3, Slc40a1, Slc66a2, Slc6a13, Slco2b1, Slpi, Smad5, Snrnp25, Sparc, Spp2, Srsf11, Stac3, Stard10, Stmn1, Suclg1, Sult1a1, SULT1C1, Sult2a1, Tm4sf4,
Tmem14c, Tmem150a, Tmem176a, Tmem256, Tmem53, Tmem97, Tmpo, Tollip, Tpsb2, Tpt1, Tsc22d1, Tsku, Tspan12, Tst, Tubb4b, Txnip, Ugp2, UGT1A6, Ugt2b15, Uqcrh, Vtn, Wfdc2, Ybx1, Zfp36l1
